Set: MCF7 DISULFIRAM 1ΜM 24H
Species: Homo sapiens
Database: Enrichr library Sciplex Drug Perturbation Signatures 2025
Set type: genes differentially expressed after treatment with a drug or compound
Resource: https://jaspar.elixir.no/

Up-regulated or higher (500):
RPL18, NRF1, LMX1B, RNF213, HSPD1, CHLSN, SMYD4, BTN3A3, GSPT1, ACBD6, RPL13A, RPL21, ARTN, POTEF, DYNC1H1, HSD17B10, PSMA7, KMT2C, GPATCH2L, RPLP1, CKAP4, NALF1, PRPF4, BCL9L, MRPS18B,
AP1G1, SEC61A1, YWHAG, SZRD1, NFAT5, PHB2, STYXL1, TUFM, CPT1A, TLK2, MAP3K20, CYB561, ABR, LAPTM4B, RPS6KB1, NEK7, GMDS, RPL19, STAU2, GPC6, TKT, BCAP31, WWP2, PRC1, RPS9,
ARHGAP35, PSMB5, LRP8, CCDC6, FAF1, LARP1, ENO1, ANKRD28, PAPSS2, CBX3, UBE3B, ZFP64, VAPB, POU2F1, ARIH2, WAPL, TPX2, USP48, GATA3, NFATC2IP, CAPZB, ATP9A, INTS1, NHERF1, STIP1,
RPS12, ZNF609, SIPA1L3, RPL8, GDE1, FTH1, SAMD4B, KMT2A, RAD51C, HM13, OSBPL8, PDIA6, PDGFB, DNAAF5, CERT1, EIF4G2, FOXA1, CIZ1, NOL10, MGST1, DDX42, CPLANE1, NLN, CDPF1, TPD52,
EXT1, TRIM24, USP32, LDLRAD4, PPP1R13B, PHAX, TUBA1B, BAZ1A, PHKB, MRPL4, SPATS2L, XPO1, UGGT1, CDV3, RPS21, FNBP1, SSBP3, ATP5F1E, THADA, NRG3, BCKDHB, PA2G4, LIMS1, RPS2, RAD21,
PCYT1A, POC1B, CARMIL1, PCYOX1, EIF3A, MED12L, PTPN13, FOXK1, COX8A, CENPB, BLVRB, MGMT, INIP, RBMX, DDX56, RAB6A, PTP4A2, JPT1, ACTG1, RFX2, NUP160, PABPC1, H3-3B, TAF7, MLLT3,
TASOR2, BRI3BP, SLC7A2, EDF1, SRPK2, NCBP2, MED27, PRKAR2A, NUCKS1, DOCK5, SHTN1, RPS3, ITGB5, ABTB2, NRP1, SPINT2, TMOD3, SNX5, MBOAT7, PRDX1, TSR1, NOL11, DOCK6, TRIM37, PSPC1,
ATP6V0B, IDH2, NPAS3, ATP8B1, CUTA, DNAJC2, HDGFL3, XRCC5, GIPC1, AKAP9, CDYL, FUT8, GOLGA4, TRAPPC9, NCAPD2, ELOB, E2F3, SLC27A4, PCSK6, KCMF1, KPNA2, ANAPC5, DCAF7, AGFG1, SMARCA4,
RPS19, RPN2, ZMYND8, CUX1, EIF4B, KLHL8, N4BP2L2, CCT7, PTPN11, RPAP2, EPB41L5, NUDCD1, AURKA, PBX1, YY1, DBNDD1, SMAD3, SDHA, PSMB4, IPO7, RPL14, CYBA, THRAP3, UBR5, STT3B,
PTPN1, POM121, RBPMS, MED13, PTPRE, NPRL3, SLC43A2, NR2F2, FAM120A, SEC24B, ABL2, SYNPO2, ZNF791, BZW2, AKAP1, CSDE1, NQO1, ZNF592, RPL15, SET, CBFA2T2, VAV3, SRBD1, SYTL2, ATP5F1B,
PPM1E, COL18A1, RPSA, GRHL2, RPL11, ERBB4, HERC1, TTC3, DICER1, CRK, IER3, CTNND2, PATJ, TRIM28, LRPAP1, TSEN54, BAG5, RTN3, GALNT15, OSBPL10, PPM1G, WWP1, CRTC3, MYBL2, TMSB4X,
NOC2L, RAB7A, TRIM27, TOM1L2, GNAS, TMEM178B, UBE2Z, PARK7, SKP1, GSN, CTSD, GSE1, SHISA9, DHX40, NUP205, NCOA3, WIPF1, RPS17, DOCK1, DTNA, LIN9, NME1, GTF2H3, CBFA2T3, KTN1,
LPP, MAVS, MTDH, GAPDH, RPL7A, ZNF43, LYPLA1, OSBPL1A, CENPE, MKI67, TUBD1, TLN2, CYRIB, TRAF3, RHPN2, CCDC124, LRRC58, SLC25A13, PTBP1, BMP7, FTSJ3, TPR, CLDN3, TOP1, GNB2,
CALR, ASAP1, RPL12, APP, SPTBN1, ENOSF1, RPL7, PRR14L, SDC1, ST3GAL1, RBM3, VPS72, TACSTD2, ZNF217, TOP2A, TMBIM6, EEF1A2, CCNB1, R3HCC1L, RPLP0, SLC38A1, ABCC3, RASGRP1, PPA1, MRPL33,
LMTK2, TBC1D9B, SCAF11, CEP350, UBL4A, USP34, RPL30, UBQLN1, EPCAM, PROC, ARPC2, ITGB1, DGKZ, CCND1, GPRC5A, CMIP, RIMS2, AUTS2, MSI2, PSME4, CLDN4, VTI1A, RPL3, LAMP2, EIF4G3,
RBM47, SERP1, PRKCH, RAN, PPFIA1, NUP62, ZNF398, COPG1, FBXL18, ERMP1, CCT4, CTTN, RPS14, GNPDA1, USP7, CALM1, SAPCD2, DCBLD2, SP3, SLC12A2, PFN1, PTPRF, JUND, RPL35, TCFL5,
DPP8, MYO1B, SSH2, AGAP1, CDC42BPB, ADNP, SMURF1, PKM, ZFR, BCAS4, WASF2, SPIDR, IQGAP1, NFATC3, ROCK2, UBP1, AGPAT3, EIF2S1, TPD52L1, DIAPH1, FLNA, TCF25, NACA, RACK1, CFAP97D1,
TRIM25, NCOA6, CENPF, NT5C3A, HSP90AB1, MACROH2A1, SRSF10, TRPM7, ABHD12, REEP5, SERPINA2, ECHS1, SRPK1, NDUFB9, SPIRE1, FBL, ESR1, SSR4, CAPNS1, NSD1, PRKDC, ERC2, HNRNPR, FTL, MT2A,
MKKS, TOGARAM1, PTBP3, MAST4, CBX5, CSE1L, TOB1, ASH1L, APPBP2, PTK2, LOC112694756, MYO5C, DDX24, KBTBD2, SEL1L, HACD3, PHF20, RPS24, QRSL1, RAB33B, NHSL3, TERF2, LTBP1, DYM, GRB2,
CXXC5, LARGE1, RPS23, RPS8, GFOD2, KRT8, CDCA2, PREX1, NECAB1, MRPL13, OAZ1, DDX17, PIF1, PSMD14, MINDY2, MECP2, MAP3K3, FOXP1, EIF3I, SARAF, DHX29, MAD1L1, XKR6, BCAS3, RPS16

Down-regulated or lower (500):
AAMDC ABCA12 ABCA5 ABHD3 ACER3 ACIN1 ACTN1 ADAMTS19 ADCY1 ADCY9 ADIPOR2 AFF4 AHNAK AKAP13 ALCAM AMFR ANK3 ANKFY1 ANKRD11 ANKRD36 ANKS1B ANLN APLP2 ARFGEF1 ARFGEF2
ARHGAP17 ARHGAP24 ARHGAP26 ARID2 ARID3A ARID4A ARID4B ASH2L ATAD2B ATRN ATXN2 AVL9 B4GALT1 BAG1 BASP1 BAZ2B BBS9 BBX BCAR3 BCAS1 BDP1 BICDL1 BMPR1A BMPR2 BRAF
BRD10 BRD3 BRIP1 BRK1 BTAF1 BTBD9 C2CD5 CA2 CADM1 CALCR CAMSAP2 CANX CAPN8 CAV1 CCDC12 CCDC14 CCDC186 CCDC93 CCSER1 CD63 CD9 CDK13 CDK19 CELSR1 CELSR2
CEMIP2 CEP95 CFAP44 CFH CHD6 CHD9 CLIC4 CLSTN2 CNKSR3 CNOT4 CNOT8 COL12A1 COL4A5 COP1 COX6C CRADD CREBRF CRIM1 CRYBG1 CSNK1A1 CST3 CSTPP1 CTNNA1 CTSB CTSH
CUEDC1 CYP1B1 CYP20A1 D2HGDH DAAM1 DCAF10 DCDC2 DCTN5 DENR DEPTOR DIAPH2 DIDO1 DIP2C DLC1 DLG1 DLG5 DNAJC1 DNMBP DSCAM DSPP DSTN DTNB DUSP4 DYRK1A E2F6
EAPP EEIG1 EFL1 EFNA5 EHMT1 EIF1 EIF4EBP1 ELAPOR1 ELOVL2 ELP2 EMP2 EPHA7 EPRS1 ERG28 ERO1A ERP44 ERRFI1 ESYT2 ETF1 EVL EXOC1 EXOC4 EXOC6B EZH1 EZR
FAM120B FAM174B FAM91A1 FARSB FBXO28 FBXW4 FDPS FERMT2 FHIT FKBP15 FKBP3 FLNB FMN1 FOXO1 FZR1 GAREM1 GATD1 GDNF GFRA1 GIGYF2 GK5 GLE1 GLG1 GLRA3 GNAI2
GNAI3 GNGT1 GON4L GPR153 GREB1 GREB1L GRN GTF2I GTF3C2 H2BC5 HAT1 HEATR5A HEATR5B HECTD4 HECW2 HIF1A HIVEP3 HLA-E HLCS HMCN1 HNRNPK HS3ST3A1 HS6ST3 HSPA5 HSPB1
IDE IFI27 IFI6 IGF1R IGFBP5 IL10RB ILRUN IMMP2L INPP4B IQCN IRF3 IRS1 ITGAV ITGB4 ITPR2 ITPRID2 JARID2 KANSL1 KANSL1L KDM3A KDM5B KIAA0319L KIAA1328 KNTC1 KRT19
LAPTM4A LDLR LGALS3 LITAF LMBR1 LMNA LNX2 LONRF2 LPGAT1 LRIG1 LRP1B LRP6 LUC7L LYPD6 MACC1 MACF1 MACROD2 MAGED1 MAGED2 MALRD1 MAML1 MAP4 MAP7 MARK3 MBNL1
MBTD1 MCCC1 MCM4 MED13L MGAT5 MGP MIB1 MIER1 MMAB MORC2 MORC3 MORF4L2 MPP2 MREG MTM1 MUC5B MUSK MYBL1 MYH9 MYL12A MYO10 MYO6 MZT2B NAALADL2 NBEAL1
NBPF11 NBPF15 NCAM2 NCKAP1 NCKAP5 NCOR1 NEBL NEDD9 NHSL1 NKAP NMD3 NOP53 NOSIP NPDC1 NPTN NR2C2 NR3C1 NR6A1 NRBP1 NRDE2 NRIP1 NUP98 NXNL2 ODF2 OSGIN2
P4HB PACS1 PACSIN2 PALLD PARD3 PARD6B PARP1 PARP14 PARP6 PBX3 PCED1B PCM1 PDCD4 PDLIM7 PDSS2 PDXK PEBP1 PERP PGCKA1 PICALM PIH1D1 PKIB PKP4 PLEC PLOD2
PLXDC2 PMEPA1 PNISR POLK POLR2A PPDPF PPM1D PPP1R12A PPP2R2D PPP2R5C PPP6R2 PRSS23 PTGES3 PTPRK PUM1 PUM2 R3HDM2 RAB10 RAB14 RAB31 RABEP1 RABEP2 RABGAP1 RABGAP1L RAD18
RAD51B RAD9A RASA2 RDX RERG RGS12 RGS3 RGS6 RHOBTB3 RICTOR RMND1 RNF10 RNF121 RNF24 RPL28 RPRD2 RPS15 RPS18 RPS6 RPTOR RSBN1L RSRC1 RUFY1 RUNX1 RUSC2
S100A11 SCAI SCAMP4 SCUBE2 SCYL2 SEC11A SENP5 SEPTIN6 SERF2 SERPINA3 SF3A2 SF3B1 SGMS1 SGPP1 SHANK2 SHLD2 SIK3 SIN3A SLC24A3 SLC25A25 SLC25A29 SLC35D2 SLC35E2B SLC39A6 SLC4A10
SLTM SMG6 SMIM14 SNRPA1 SOS1 SP100 SPATS2 SPPL3 SPTSSB SREBF2 SRGAP1 SRSF11 SRSF4 ST6GALNAC2 STAT1 STAT2 STC2 STK24 STK38 STX8 STXBP5 SULF2 SUMF1 SUPT3H SYNE2
SYT1 TAF12 TANC2 TBC1D8 TBC1D9 TENM3 TET2 TET3 TFAP2C TFDP2 TFF1 TGFB2 THOC2 THRB THSD4 TIMP1 TLK1 TMCC1 TMEM135 TMEM150C TMEM164 TMPRSS4 TNK2 TNRC18 TOP2B
TOP6BL TOPORS TPM1 TPM4 TRA2B TRIQK TSPAN14 TTC17 TTC6 TXNIP UBL3 UBR2 UFL1 UQCC1 USP14 USP15 UTRN VCL VKORC1L1 VMP1 VPS13B VPS13C VPS45 VPS53 VTA1
WAC WASHC5 WDR20 WDR26 WDR70 WDR73 WEE1 XBP1 XYLT1 YEATS2 YWHAE YWHAZ ZBTB35 ZC3HAV1 ZCCHC2 ZDHHC12 ZDHHC20 ZER1 ZFC3H1 ZMYM2 ZNF292 ZNF33B ZNF407 ZNF566 ZNF638
